# Daunorubicin-3.25 mg/kg in Saline-Rat-Liver-3d

Organism: Rattus norvegicus
Source: Enrichr library DrugMatrix
Set type: genes differentially expressed in rat or human cells and tissues after a compound
Resource: https://ntp.niehs.nih.gov/drugmatrix/

Up-regulated or higher (309):
Selenop, Sephs2, Orm1, Serpind1, Ugt2b15, Cyp1a2, Dst, Tmbim6, Amacr, Atf3, Pdia4, Cltc, Atp6v1a, Snw1, P4hb, Thada, Aldh6a1, Serpina3n, Tspan31, Otc, Prkd3, Araf, Cd14, Ebp, Rbp1,
Tmed7, Mag, C4bpb, Agxt2, Hsd17b6, Nrbp2, Pts, Baat, Sh2b1, Gc, Gda, Abcc6, Rapgef4, Gckr, Ammecr1l, Hrg, Cdc42, Irf1, HIST1H4B, Acad8, Rnase4, C2, Sptbn1, Abhd14b, F5,
Coa5, Tubb5, LOC120102456, Eif5, Wfdc2, Dpp4, Sorbs2, Zfp36l1, Carhsp1, Pgam1, Il1a, Cox5a, Ugdh, Glyatl2, Emc3, Plk2, Hacl1, Depp1, Acsl1, Ctsc, Ace, Psma1, Cideb, Id2, Cth,
Cpn1, Spp2, Prodh1, Ctsl, Acta2, Stat3, Kat2b, G6pc1, Nedd4, Slc25a25, Gjb1, Marchf6, Tuba1b, Fah, Ces1c, Hspa8, Kctd6, Ldha, Serbp1, Sdc2, Lrp1, Pck1, Pah, Slc27a2, Clk4,
Myo1b, C9, Zeb1, Bhlhe40, Prdx4, Psmb9, Adi1, Hprt1, Mgmt, Tmem50a, Azgp1, Fads1, Cyb5a, Adss2, Copb2, Sc5d, Abca8a, Ppp3ca, Mrps16, Tsc22d1, Lamp2, Cyp2e1, Klf9, Slc22a18, Rraga,
Icam1, Clpx, Klf6, Urah, C4bpa, Fetub, Fasn, RGD1564906, Mtarc2, Plpp3, Tor1aip1, Dlc1, C1qbp, Timm23, Prdx1, Atp6v1c1, Psmd11, Tspan12, Pmvk, Acp2, Itih4, Cpne3, Ttc13, Ccdc47, Stap2,
Cpt1a, F10, Cdh1, Sod1, Dmgdh, Ube2b, Canx, Apoe, Echs1, Lamp1, Fos, Cfi, Upb1, Gck, Adamts1, Gnb1, Pecr, Ei24, Mtch2, Adora3, Apcs, Lman1, Gstm1, Mrfap1, Lrp6,
Kynu, Jade1, Nfe2l2, Larp7, Pnrc1, Cxcl1, Stat1, Cert1, Wbp2, Slc7a9, Pfkfb1, Itih3, Bag3, Pdk4, Acox1, Acly, Ccnl1, Pigr, Mif, Dpyd, LOC679725, Ccdc80, Maob, Slc10a1, C1qa,
Havcr1, Esd, Rps8, Spcs3, Atp5mc2, Slco1a1, Apoc1, Hadh, Adh1c, Clu, Plg, Pyroxd2, Tat, Psmg1, Il6st, Vtn, Fmo1, Jun, Cbs, Slc6a12, RGD1565889, Pttg1ip, Cyp51, Tnf, Tollip,
Atp5pb, Kmo, Vegfa, Zfp36, Slco2b1, Kansl2, Cp, Nipsnap1, Ptgr1, Cisd3, Arf4, Rbm8a, Aifm1, Gstt3, Eci3, Rmnd5a, Ppp1r3c, C3, Enpp1, Erp29, Ap2m1, Asgr1, Egfr, Txnip, Wdr83os,
Ube2j2, Slc38a4, Tmt1a, Tpt1, Papss2, Slc38a3, Degs1, Cpeb4, Slc38a2, R3hdm2, Ca5a, Tubb4b, Lypla2, Csde1, Aspg, Gys2, Hal, G0s2, Enpp3, Hp, Serp1, Nfib, Sub1, Hspa5, Hand1,
Cdo1, Fkbp1a, Cd302, Cpb2, Calm2, Abcb11, Akr1d1, Atp6ap2, Clp1, Ehhadh, Dusp7, Gnmt, C1s, Fmo5, Osbpl9, Gadd45a, C13h1orf115, Agl, Cdk1, Mat1a, Rnf19a, Sult1a1, Mgst1, Btg2, Acsl4,
Nr1h4, Egr1, Acox2, Vdac3, LOC685548, Dhrs1, Fbxw5, Ddx6, Glul

Down-regulated or lower (291):
Chmp5, Sars1, Ctla2a, RT1-Da, Rpl32, Psmc4, LOC120101643, Tmem14c, Rida, Macrod1, Babam2, Osgin1, Camk1, Nrep, Rpl10a, Tprg1l, SULT1C1, Mrps33, RGD1565157, Ndufb10, Sdf2l1, Pon1, Asic3, Hnrnpk, Gclm,
Ppcs, Fth1, Fabp7, Txn1, Nubp1, Rpl23, Ang, Tyrobp, Ninj1, Eif4e2, Cyp3a18, Atp6v1f, Prelid1, Srd5a1, Tmem205, Serpina10, Adtrp, Ca3, Ccl6, Cela1, Tmem53, Pdcd6, Popdc2, Rps19, Nme2,
Alas2, Khk, Decr1, Tmem150a, Rpsa, Cycs, Lage3, Psmb7, Hsd17b10, Tmem183a, Mrps5, Atp5mc3, Zfand6, Nop53, Vkorc1, Reep6, Clta, Gamt, Dohh, Cyp2c6, Kdelr1, Ak2, Cxcl12, Mrpl15, Lamtor2,
A2m, Chchd3, Serpina3c, Fabp1, Mrps23, Psma2, Mrps7, Pop5, Ndufb5, Furin, Ndufb7, Timm10, Rps17, Erlin1, Dynll2, Exosc4, Swi5, Mtarc1, Tbca, Pgcka1, Lamtor4, Ssr2, Clec4f, Arhgap8, Arl1,
Rab5if, Cops4, Msrb1, Acat1, Pacc1, Tm9sf2, Cox7a2l, Aldh16a1, Tmem147, Psme2, Rpl6, Slc25a3, Hsd17b2, Tsku, Sdf4, Prodh2, Pgap6, Cyp4f6, Plbd1, Gclc, Mrpl32, Fcna, Rpl35a, Bsg, St3gal6,
Selenof, Oas1k, Tor1a, Mrps35, Smpdl3a, Rab11a, RGD1561181, Tars1, Psmc2, Fads2, Prph, Fkbp11, Psma5, Rarres2, Atp5f1a, Serpina11, Ldhal1, Psme1, Echdc2, Gadd45gip1, Rrp7a, Cavin3, Mvd, Ahcy, Uqcrc2,
Ube2l6, Lactb2, Dusp2, Anapc11, Pdpk1, Rpl10, Sparc, Insig2, Pitpnb, Rps10, Tmed9, Acadl, Atp6v0b, Cops6, Timm13, Ran, Use1, Ybx3, Psmd6, Eef2, Cmpk1, C1qc, Rps11, Rcl1, Retsat,
Cmc1, Ndufb8, Eif4a1, Apoa1, Abat, Etfb, Hspb8, Akr1a1, Cisd1, Hexa, Nt5e, Naxd, Bri3, Rnf130, Mrpl30, Guk1, Tmem256, Mgat4b, Cope, Rpl12, Sult2a1, Bola1, Fmc1, Uox, Asgr2,
Ostf1, Pabir1, Immt, Hspe1, Pfdn1, Eif2s1, Samm50, Eif2s2, C1qb, Eef1b2, Map2k5, Rnaset2, Ndufa5, Akr1c14, Avpr1a, Cept1, Slc22a7, Tmem176a, Tram1, Uqcrh, Cs, Srrm2, Ethe1, Dgat2, Pkdcc,
Cstb, Glod5, Kcna2, Tst, Ugp2, Txndc15, Trir, Selenow, Cyp2a2, Rps6, Amfr, Phb2, Pfdn5, Sult1e1, Slc22a1, Cyp2c22, Rnls, Dapk1, Snrnp25, Rpl39, Acads, Mxd4, Pgls, Clybl, Nlgn2,
Clns1a, Cxxc5, Rbis, Ghdc, Churc1, Apoa2, Dcxr, Wbp1l, Tln2, Smad5, Tmem223, Vps51, Cd74, Ndufv2, Hao2, Psmb4, Mpc1, Mrpl9, Stard10, Mrpl11, Fahd1, Pdia3, HSD3B, Fahd2a, Acaa1b,
Sdhb, Cmbl, Rps15, Psmb3, Gsta2, Auh, Perp, Ibsp, Serping1, Apoo, Rps3a, Cox7b, Atp5mc1, Itpa, Mrpl53, Acaa2
